ARHGAP30
Homo sapiens, Harmonizome dataset LINCS L1000 CMAP CRISPR Knockout Consensus Signatures

Rho GTPase activating protein 30.  (NCBI Entrez Gene Database, 257106)

Link: https://ncbi.nlm.nih.gov/gene/257106
Set type: gene perturbation
Association: gene-gene associations by differential expression of gene A following perturbation of gene B
Measurement: gene expression by L1000 assay

Increased expression (249):
MAP7, FIS1, CXCL10, ENPP2, MMP1, XIC, APOD, DUSP5, CXCL13, ANKRD10, TOX3, GNA11, PLOD2, PMP22, BAG2, SMPDL3A, SLC1A3, NNMT, PHACTR2, PLA2G2A, IFIT1, BMP4, CXCL11, CEACAM1, CCL8,
CCNG2, ARL4A, ADAMDEC1, MS4A4A, MAPK6, H2BC12, TNC, CXCL9, C1QA, AKR1C3, PPIC, WASL, CKS2, CTSL, IFI44L, CHIC2, GALNT7, PPARG, TENT5A, C1QB, PCK1, CCL19, BNIP3, TSPAN5, TPSAB1,
DYNLL1, MS4A6A, LSM5, EMP3, TMEM176B, MRPS30, KCTD5, H1-2, ZBTB35, DEPP1, HSD17B2, ACSL1, NEAT1, ATP5MF, TGM2, PLAAT4, PCLAF, RAD23B, PDE4DIP, HP, FAM3C, MIR22HG, HSPB1, APOC1, KRT18,
PROCR, FBN2, DAPK1, LTF, MARCHF3, TDO2, CD164, KMT5B, TMEM126B, PFDN4, AZGP1, PTER, PILRB, MBL2, RPS6KA5, LIMA1, FGF13, GTF2A2, RASA1, SLC26A2, RCHY1, CTSC, COL4A5, RBX1, KLF9,
PDGFC, DUSP14, ARHGEF12, CLU, CYB5A, LAMP2, SLC75A1, RNASE1, SPINK1, BST2, NNT, EIF1AX, ARPP19, COX17, SERPING1, XAF1, GLRX2, LYST, IRF8, HNMT, C1S, SDC2, HOXB2, TCF4, CD36,
NPTN, UGCG, SLC16A1, CST3, FAM30A, SPRY2, HSPB8, FNDC3B, CA2, FABP4, PLAAT3, AMDHD2, STK26, DEPTOR, RIN2, ALDH1A1, TCIM, RHOA, IDO1, TLK2, MLLT11, GCLC, HSPA14, TAGLN2, HPGD,
TXNRD1, CLEC2B, PIGG, ISG15, PLK2, CCDC86, ST18, ANXA5, REG3A, GNG10, MAN2A1, IFI27, MTCL1, CHN2, FABP5, CFB, SLC38A1, SLC39A6, EPS8, GPR37, KIF5B, TBC1D9, RHOBTB3, UAP1, HTATIP2,
TSPAN6, COL15A1, SPATS2L, PIEZO2, ETNK1, YBX3, CCL13, CDKN2A, CLIC2, TSC22D1, IQGAP2, SH3BP4, ABCG1, RCAN2, SCGN, DLG1, TASOR2, NR1H3, PHGDH, REXO2, STARD13, DCK, TXN, SNAI2, ARL6IP5,
HINT1, FN1, MPC2, HMGCS2, PAX6, SNRNP70, SCD5, SLCO4A1, PIR, AGR2, FMO5, RUFY3, HSD11B1, GRIA2, UBL3, PFN2, TFEC, ASPH, PDHX, MT1M, LGALS8, CCNL2, TNFAIP8, SMYD3, APOC2,
ARHGAP29, HHEX, MTUS1, RNF6, NXT2, TMEM176A, PYGL, CD163, TRMT11, NAV3, PPP4R3A, NDUFB3, GRSF1, S100A10, DKK1, ACSL3, TCERG1, MGST2, CPB1, G6PD, SFRP1, ANGPTL4, SPRED2, PALLD

Decreased expression (250):
RPS4Y1, HS2ST1, EIF5A, LCN2, AQP3, MSLN, TACSTD2, SPARC, SDC1, EIF1AY, CYP4B1, C7, HBB, KDM5D, DAXX, ADD3, VNN1, MYH10, S100A7, S100A8, CDH1, PDZK1IP1, ALDH5A1, PCSK1N, KCNJ16,
NEBL, SORBS3, ELF3, CASP2, CSGALNACT1, KRT13, CXADR, BGN, CHAC1, SORL1, CSTA, IDH2, DHCR24, SCNN1A, MYBL1, METRN, RNASET2, RNF144A, BPHL, INAVA, LAMP3, ALOX5, S100A12, PID1, GLDC,
ADAT1, HYAL1, PRKCA, PI3, TYRP1, NPTX2, ROBO1, KRT5, PLLP, CCN2, FGFR3, C5AR1, DKK3, FHOD3, CARHSP1, SHCBP1, ID4, LRP4, RAB21, DPYSL3, RFC5, PDE4B, LEFTY1, CDKN1B, CRELD2,
ZNF652, CRIP1, POU2AF1, FDXR, VCAN, SERPINB3, SLPI, RFNG, CRISPLD2, CYFIP2, XPNPEP1, MYBL2, LYZ, FCN1, DDX3Y, CXCL12, PHKG2, CELSR2, PRKD1, GATD3, JAG1, WWC1, SMARCD2, MKNK2, PPBP,
PF4, KLK10, FXYD2, UNC119B, LAPTM5, PIK3CD, PCYOX1L, CEMIP, WT1, KRT15, FBXO21, ITGA8, LYPD1, CHST15, PNMA8A, TSPYL5, EPCAM, ATXN7L3B, BRCA1, MARCKS, TTTY15, OGFOD1, TADA2A, PRELP, NPR1,
PHF20, CDH2, CCT2, IL10RB, HELLS, ACTA2, SUSD4, MAL, PDZD8, EMP2, EPRS1, MUC5AC, FAIM, FEZ1, THEMIS2, ICAM2, CYRIA, ZMAT3, DNTT, CLIC3, DIRAS3, SERPINB4, ID1, GARRE1, MMP10,
ZNF185, CARMIL1, DLK1, GNPTAB, RIPK4, PFKFB3, TOX, PCCA, RPS6KA2, COL1A2, CAST, EIF4EBP1, GPD1L, DDR2, ALCAM, RFWD3, ZFP36L1, ACP3, PYGB, RAB11FIP1, ALDH3B1, SEMA5A, EHD3, CALB1, USP9Y,
CLDN3, PITPNC1, COL4A3, VNN2, DCAF7, THBS2, COG7, RCBTB2, LPAR6, CDC7, CEBPD, AZIN1, KLK8, CXCL1, GET1, PPP1R16B, TUBB2B, R3HDM2, PLPBP, ASH2L, PGAP2, EIF3G, IQCE, COL6A1, DSTYK,
PRSS16, PRKACA, TCF7, CLIC5, NMRK1, AUTS2, RRS1, GPSM2, GALNT6, BAX, DIPK1A, THAP4, COLEC11, KCNJ15, FABP6, TUBA4A, ISYNA1, ATP6V0D1, PIK3C2B, GINS3, HYOU1, TUBA1A, ITM2C, TEAD4, JUP,
HMCES, CEACAM5, ZW10, U2AF1, DSG3, PRPF4, GJA1, PPP1R3C, FGFR2, TCEAL2, FBXO2, SLC35E3, PTPRK, NEDD9, COLGALT2, UBE2G2, CSPG5, HMGCS1, MDH2, COL11A1, PPIF, BANK1, MSMB, PUF60, SOBP
